# LJP006 HT29 24H-NVP-TAE684-10

Organism: Homo sapiens
Source: Enrichr library LINCS L1000 Chem Pert
Set type: genes differentially expressed after treatment with a drug or compound
Resource: https://clue.io/

Up-regulated or higher (109):
- ABCC5 (ATP binding cassette subfamily C member 5)
- AKR1C1 (aldo-keto reductase family 1 member C1)
- AKR1C2 (aldo-keto reductase family 1 member C2)
- AKR1C3 (aldo-keto reductase family 1 member C3)
- ALDOC (aldolase, fructose-bisphosphate C)
- ANXA4 (annexin A4)
- AOC1 (amine oxidase copper containing 1)
- ARFGAP3 (ARF GTPase activating protein 3)
- ARMCX1 (armadillo repeat containing X-linked 1)
- ARMCX3 (armadillo repeat containing X-linked 3)
- ATF3 (activating transcription factor 3)
- BCL6 (BCL6 transcription repressor)
- BNIP3L (BCL2 interacting protein 3 like)
- BST2 (bone marrow stromal cell antigen 2)
- CCDC92 (coiled-coil domain containing 92)
- CCNG2 (cyclin G2)
- CCPG1 (cell cycle progression 1)
- CHN2 (chimerin 2)
- CLDN3 (claudin 3)
- CRYAB (crystallin alpha B)
- DDIT4 (DNA damage inducible transcript 4)
- DNAJB9 (DnaJ heat shock protein family (Hsp40) member B9)
- DPP4 (dipeptidyl peptidase 4)
- DUSP22 (dual specificity phosphatase 22)
- DUSP3 (dual specificity phosphatase 3)
- ERBB3 (erb-b2 receptor tyrosine kinase 3)
- FCGBP (Fc gamma binding protein)
- FOLR1 (folate receptor alpha)
- FOXO4 (forkhead box O4)
- GFPT1 (glutamine--fructose-6-phosphate transaminase 1)
- GLRX (glutaredoxin)
- GPX3 (glutathione peroxidase 3)
- GSN (gelsolin)
- HERPUD1 (homocysteine inducible ER protein with ubiquitin like domain 1)
- HMGCS1 (3-hydroxy-3-methylglutaryl-CoA synthase 1)
- IDS (iduronate 2-sulfatase)
- IFI27 (interferon alpha inducible protein 27)
- IFI6 (interferon alpha inducible protein 6)
- IFITM1 (interferon induced transmembrane protein 1)
- IGBP1 (immunoglobulin binding protein 1)
- IGFBP5 (insulin like growth factor binding protein 5)
- IL32 (interleukin 32)
- INSIG1 (insulin induced gene 1)
- IRS2 (insulin receptor substrate 2)
- ISG15 (ISG15 ubiquitin like modifier)
- JUND (JunD proto-oncogene, AP-1 transcription factor subunit)
- KCNMA1 (potassium calcium-activated channel subfamily M alpha 1)
- KLF5 (KLF transcription factor 5)
- KLF9 (KLF transcription factor 9)
- KLHL24 (kelch like family member 24)
- LCN2 (lipocalin 2)
- LDLR (low density lipoprotein receptor)
- MAGED2 (MAGE family member D2)
- MAMLD1 (mastermind like domain containing 1)
- MAP1LC3B (microtubule associated protein 1 light chain 3 beta)
- MEIS1 (Meis homeobox 1)
- MFAP5 (microfibril associated protein 5)
- MINDY1 (MINDY lysine 48 deubiquitinase 1)
- MIR22HG (MIR22 host gene)
- MVP (major vault protein)
- MXI1 (MAX interactor 1, dimerization protein)
- NEAT1 (nuclear paraspeckle assembly transcript 1)
- NFKBIA (NFKB inhibitor alpha)
- NUCB2 (nucleobindin 2)
- NUPR1 (nuclear protein 1, transcriptional regulator)
- OPTN (optineurin)
- P4HA2 (prolyl 4-hydroxylase subunit alpha 2)
- PDK4 (pyruvate dehydrogenase kinase 4)
- PER1 (period circadian regulator 1)
- PINK1 (PTEN induced kinase 1)
- PNRC1 (proline rich nuclear receptor coactivator 1)
- PROM1 (prominin 1)
- QPRT (quinolinate phosphoribosyltransferase)
- RAB9A (RAB9A, member RAS oncogene family)
- RABAC1 (Rab acceptor 1)
- RARRES1 (retinoic acid receptor responder 1)
- REG1A (regenerating family member 1 alpha)
- REG3A (regenerating family member 3 alpha)
- RETREG2 (reticulophagy regulator family member 2)
- SAT1 (spermidine/spermine N1-acetyltransferase 1)
- SCD (stearoyl-CoA desaturase)
- SEL1L3 (SEL1L family member 3)
- SELENOP (selenoprotein P)
- SEPHS2 (selenophosphate synthetase 2)
- SERPINA1 (serpin family A member 1)
- SGK1 (serum/glucocorticoid regulated kinase 1)
- SIDT2 (SID1 transmembrane family member 2)
- SLC44A4 (solute carrier family 44 member 4)
- SOX4 (SRY-box transcription factor 4)
- SQSTM1 (sequestosome 1)
- SSR4 (signal sequence receptor subunit 4)
- SST (somatostatin)
- STXBP1 (syntaxin binding protein 1)
- SULT1A1 (sulfotransferase family 1A member 1)
- SYBU (syntabulin)
- TFF1 (trefoil factor 1)
- TNFSF10 (TNF superfamily member 10)
- TNIP1 (TNFAIP3 interacting protein 1)
- TPM1 (tropomyosin 1)
- TPP1 (tripeptidyl peptidase 1)
- TSC22D1 (TSC22 domain family member 1)
- TSC22D3 (TSC22 domain family member 3)
- TSKU (tsukushi, small leucine rich proteoglycan)
- TTC3 (tetratricopeptide repeat domain 3)
- UCP2 (uncoupling protein 2)
- VAT1 (vesicle amine transport 1)
- WDR45 (WD repeat domain 45)
- WIPI1 (WD repeat domain, phosphoinositide interacting 1)
- ZNF91 (zinc finger protein 91)

Down-regulated or lower (129):
RAD51AP1, FANCG, TCL1A, FABP5, RANBP1, LMNB1, HLA-DQA1, CDC6, DTL, PRIM1, KCTD12, CCNA2, TK1, CHEK2, DHFR, LMNB2, ASF1B, MRPS2, DLGAP5, FANCI, BIRC5, TMPO, AURKA, H2AX, MCM5,
IGL, SPC25, CDC25A, DPYD, CENPU, DUSP6, MCM4, AK4, CTNNAL1, SORL1, C1QBP, EREG, ARHGDIB, PRKAR2B, GRWD1, CSF2RB, MYLK, S100A9, LTF, OIP5, RGS5, CA2, RFC3, GTSE1, ATAD2,
ZWINT, MCM2, GAL, IGHM, GINS1, S100A8, YKT6, GINS2, ENC1, TFAP2B, CEP55, KRT15, DUT, PLK1, SPRR3, HMGA1, CDK1, DKK1, DSCC1, MCM7, TYMS, KIF18B, MYCBP, RRM2, EZH2,
TOP2A, POLE2, RRM1, CDC7, ODC1, FOXM1, RAD51, AURKB, MAD2L1, DNA2, MALL, LIG1, HBB, SLC25A13, UMPS, LOXL1, UCHL5, MCM10, TRIP13, KIF15, SNRNP25, HMGB2, MCUB, NUSAP1, MYBL2,
RFC2, DLK1, PCNA, COL1A2, LDHB, RGS2, STMN1, TRAP1, SMAD1, PNP, CACYBP, FOSL1, NPM3, AEBP1, FCER1A, CCNF, DBF4, WNT5A, FEN1, CLC, HLA-DQB1, GATA2, MCM6, CDC45, MKI67,
GNG11, NME1, EFEMP1, EXO1
